Organism: Homo sapiens
Source: KnockTF
Method: differential expression after knockdown or knockout of a transcription factor or cofactor; direction is not given

Most changed genes, in the source's order (498):
MMP1, CCL20, KDM1B, NPR3, PLP1, TGFB3, MT1F, SLC25A44, PTGIS, TDO2, INHBA, TPD52L1, ARSJ, PRUNE2, CD248, LINC00052, GPAT3, NTRK3, PGM2L1, BABAM1, CALCB, RASA2, GNA14, MXRA5, MIR503,
CARNMT1, SPTLC3, GSDMC, CRISPLD2, CACYBP, CD274, TPP2, C1D, PFKFB4, EFEMP1, IKZF2, PC, CIAO2A, UHMK1, UBE2Q2, MIGA1, CDK6, BMP2, DMAC2, LOX, ITPR1, MPDU1, SDF2L1, EIF5A2, ZDHHC16,
LRATD2, CRABP2, MMP3, PDHX, CXCL5, GFRA1, GRPR, SLC9A6, DCP2, PLAGL1, TMEM184B, PCMTD1, E2F2, HHIP, MINDY2, TENM2, PLCL1, CAV2, CLDN12, DPF1, NCAM2, SMARCD1, SNX12, COL12A1, RUBCN,
GUCY1A2, RECK, LRRC8A, LTBP2, B3GNT5, EFR3A, ALDH1L2, MDGA1, AARD, PIP4P2, MT1E, SLC41A2, KLHDC10, P2RX5, SETD7, PSD3, SLC1A3, PDCD4, CPEB2, GOLPH3L, PKDCC, PALMD, GDF15, KLHL2, GCNT1,
GALNT1, SHISAL1, SFRP2, MCAM, GPR180, AP1B1, CHMP5, CCDC117, OLFML2B, PLAG1, KRT81, FIGN, CACNA2D1, LIX1L, LCP1, CLIP4, FNDC3A, FGF5, PPARGC1A, CDH10, CCDC80, SAMD15, HASPIN, TBCB, UGCG,
S100A8, SLC22A23, ESCO2, DEPTOR, KCTD16, KIF3B, NID1, TBC1D5, NR4A3, C11orf87, CDH3, SLC39A10, VCAN, LPCAT1, FAXDC2, EEF1AKMT3, PIK3R1, PTGS2, HIPK3, CPA4, CD36, SUCO, TNIK, GBE1, CLCN5,
ATOSB, SYT5, MIR503HG, PDGFD, CPEB3, TULP3, REL, FAM89A, EPHA4, RCAN1, RO60, ICAM1, SIRPA, CNOT6, SLC19A3, SQOR, CCNF, DCAF12, ANG, SLPI, AGRN, ABCB10, KRT5, PRDM1, LPP,
NAA40, LSAMP, USP53, IL7R, TFPI2, FABP5, NPTXR, MIR622, PLXNC1, TNFRSF19, ERMP1, LGI2, C9orf72, ESRRA, CENPA, KITLG, KCNG1, LAMTOR3, SNTB1, SPTSSA, SPATA2, CASZ1, NECTIN1, SBSN, STK38,
DUSP5P1, SLC6A9, PSG4, KLHL28, INSIG2, CXADR, A4GALT, HILPDA, CRELD1, RGS17, CHD5, DSEL, SMIM14, TENT5A, PRSS23, BIRC3, RFC3, DGKH, CA12, VLDLR, ADAMTS15, LAMA4, PMAIP1, ADAMTS3, GNAI1,
FRMD6, LCOR, GINS1, CDCA3, LYPD3, ATP9A, SLC25A40, CREG1, ABCC3, PANX1, GYPC, BRWD3, ETV4, EFHD2, SH3RF2, APLN, MEST, PSRC1, FTO, WASHC4, DENND11, SLC7A11, SNCAIP, TNFAIP1, SAMD4A,
DNAJB4, MIS18A, SLC39A8, KCNIP1, PTK2, MSANTD4, MIRLET7I, DYNLT3, PRR3, CRELD2, TAGLN, P4HA3, DNAJC3, NABP1, TMEM50B, DIPK2A, SEC24A, PTK2B, UBE2V2, ELL2, GNPNAT1, ANKRD46, SHLD2, IMPA2, LOC147727,
COX10, HSPG2, FOXN2, PEX2, P3H2, SNORD113-4, CITED4, CBS, PNMA2, CTNS, SH3TC2, ARMC10, TMEFF2, C5, VAV3, LACC1, PROSER2, TNFRSF21, PROCR, NHLRC3, FNIP2, STARD4, ARFGEF3, TTC7B, IL1RAP,
FBXO32, ATG13, CTDSP2, GLRX5, CHRDL2, ARHGEF3, TMEM64, ROR2, RHBDF2, SECTM1, BMP6, PAPPA, MAP3K8, ASB13, PADI2, AKR1C3, PLPP4, ANGPTL4, TPRG1L, JAG2, MX2, UBE2E2, ARFGAP3, GRIN2A, NR4A2,
BACH1, LOC654433, GRAMD1C, KDM7A, SDC1, SLC35A5, CALD1, DIO3, DICER1, TBC1D2B, TMEM243, ACBD7, SLC4A8, PLSCR4, CTSO, GALNT2, SLC9A1, AKIRIN1, TMTC3, SLC18B1, MICAL2, LOC151009, ST6GAL1, SENP2, CIART,
PGF, SIL1, CD2AP, HIRA, PRKCD, SHLD2P1, LRRN1, STC2, RNF217, LURAP1L, HROB, KRT8, CGREF1, RBMS3, PABIR2, AK5, NTN4, GNB4, PDGFRA, TMEM37, TMEM127, PAWR, DGKE, PRLR, PDE1C,
SLC35A4, CYP27B1, FGF2, ADAMTS12, SLC60A2, LGALS3, DSG2, GOLIM4, ZNF486, PER3, RAB3B, RAB18, KIRREL3, SLC25A15, TCF7L1, RAPGEFL1, GAL, LRP1, ACSS1, PRICKLE2, BRIP1, MAL2, TGFBR1, MXI1, FAM177A1,
SERPINA3, SOWAHD, DACH1, KRT18, LIPA, ENOX1, CCDC77, SKP2, RHPN1-AS1, TM4SF18, TYRO3, MN1, MANBA, TSPAN13, CA9, FAM117A, DHODH, RNF138, TFPI, PPARG, ASF1B, H2AC15, BTRC, PPP1R13L, THBS2,
SEMA3C, MT1G, CSRNP1, FAM13A, TNPO2, PHF19, CABLES1, CLDN1, C1GALT1C1, ARL4C, LIFR, DST, ROBO4, SNORD53, PCGF3, MDN1, TNFRSF11B, IL10RB, MAD2L1, H2BC14, RAB1A, DNER, NFE2, SENP3, ATL2,
FAH, SPRING1, LYRM1, PPFIA3, SEMA3D, SSX2IP, DNAJC1, EGLN3, ALDH1A3, MBTD1, GALNT14, SPON2, NAPG, MARK2, ESPL1, CNNM4, LRP1B, FST, RETREG1, EIF2B2, VPS25, SLC45A1, PLEK2, TNFAIP8, SOD2,
CFH, ZFP1, PLEKHA8, CCDC68, FNDC1, FOXP4, ETV1, ERCC6L, SPOPL, VGF, MATN2, MT1DP, BRD3, SLC7A8, FBN1, RNF125, CNTN4, GPNMB, FKBP7, GARNL3, PRR11, CCL5, PTPRH

Perturbed factor: ESR2 (DataSet_01_229)
